# LJP006 MCF7 3H-PHA-793887-3.33

Organism: Homo sapiens
Source: Enrichr library LINCS L1000 Chem Pert
Set type: genes differentially expressed after treatment with a drug or compound
Resource: https://clue.io/

Up-regulated or higher (43):
- ACTA2 (actin alpha 2, smooth muscle)
- AQP9 (aquaporin 9)
- CADM1 (cell adhesion molecule 1)
- CCDC92 (coiled-coil domain containing 92)
- CILP (cartilage intermediate layer protein)
- COL10A1 (collagen type X alpha 1 chain)
- COMP (cartilage oligomeric matrix protein)
- DDAH1 (dimethylarginine dimethylaminohydrolase 1)
- G0S2 (G0/G1 switch 2)
- GNAI1 (G protein subunit alpha i1)
- GPX2 (glutathione peroxidase 2)
- GRB14 (growth factor receptor bound protein 14)
- HLA-DQA1 (major histocompatibility complex, class II, DQ alpha 1)
- HSD11B1 (hydroxysteroid 11-beta dehydrogenase 1)
- IFI27 (interferon alpha inducible protein 27)
- IFI6 (interferon alpha inducible protein 6)
- IFIT1 (interferon induced protein with tetratricopeptide repeats 1)
- IKZF1 (IKAROS family zinc finger 1)
- LAMP1 (lysosome associated membrane protein 1)
- LGALS3BP (galectin 3 binding protein)
- LSM5 (LSM5 homolog, U6 small nuclear RNA and mRNA degradation associated)
- LYN (LYN proto-oncogene, Src family tyrosine kinase)
- MCAM (melanoma cell adhesion molecule)
- MCOLN1 (mucolipin TRP cation channel 1)
- MX1 (MX dynamin like GTPase 1)
- MYLK (myosin light chain kinase)
- NCF2 (neutrophil cytosolic factor 2)
- NEFL (neurofilament light chain)
- PLA2G2A (phospholipase A2 group IIA)
- PLAU (plasminogen activator, urokinase)
- RRAD (RRAD, Ras related glycolysis inhibitor and calcium channel regulator)
- SCGB1A1 (secretoglobin family 1A member 1)
- SFRP4 (secreted frizzled related protein 4)
- SFTPA2 (surfactant protein A2)
- SFTPC (surfactant protein C)
- SH3BGRL (SH3 domain binding glutamate rich protein like)
- SLC17A3 (solute carrier family 17 member 3)
- STEAP1 (STEAP family member 1)
- TGM2 (transglutaminase 2)
- THAP11 (THAP domain containing 11)
- TSPAN8 (tetraspanin 8)
- UCHL1 (ubiquitin C-terminal hydrolase L1)
- VIM (vimentin)

Down-regulated or lower (40):
HOXB7 IER5 CCNF PTX3 ESR1 LMNB1 CX3CR1 SERPINB2 CITED2 SLC2A3 LDLR RAP2B LMO2 GATA3 STC2 SMAD3 SLC7A1 BEX1 PIK3C2B FCGBP PLK2 CLTB CCNA2 CDC25B PAM
S100A8 CDC25A SLC30A1 TFAP2C SLC38A2 MMD RRM2 ZNF217 HMGB2 PLCB1 AURKA EFEMP1 JMJD6 JADE2 GOLGA8A
